Gene set: TAP2
Organism: Homo sapiens
Source: Harmonizome dataset CM4AI KOLF21J CRISPRi Gene Perturbation Atlas
Set type: gene perturbation
Association: gene-gene perturbation associations by differential expression of gene A following perturbation of gene B
Measurement: gene expression by RNA-seq
transporter 2, ATP-binding cassette, sub-family B (MDR/TAP). The membrane-associated protein encoded by this gene is a member of the superfamily of ATP-binding cassette (ABC) transporters. ABC proteins transport various molecules across extra- and intra-cellular membranes. ABC genes are divided into seven distinct subfamilies (ABC1, MDR/TAP, MRP, ALD, OABP, GCN20, White). This protein is a member of the MDR/TAP subfamily. Members of the MDR/TAP subfamily are involved in multidrug resistance. This gene is located 7 kb telomeric to gene family member ABCB2. The protein encoded by this gene is involved in antigen presentation. This protein forms a heterodimer with ABCB2 in order to transport peptides from the cytoplasm to the endoplasmic reticulum. Mutations in this gene may be associated with ankylosing spondylitis, insulin-dependent diabetes mellitus, and celiac disease. Alternative splicing of this gene produces products which differ in peptide selectivity and level of restoration of surface expression of MHC class I molecules. [provided by RefSeq, Feb 2014] (NCBI Entrez Gene Database, 6891)

Increased expression (195):
FGF22, B3GNT4, EPHA5, IL12B, ITGA11, WDR93, FBXO40, PLB1, OVOL3, GGACT, SLC15A5, NLRC3, GFI1B, HBP1, MMP28, DUSP9, MUCL3, KRT222, NKPD1, DRC1, TNFSF4, TRAF3IP3, FCER1G, CFAP70, LEKR1,
TPPP, KCNJ1, R3HDML, ZNF45, FFAR4, CYP4A11, RIMBP2, PITX2, HGD, FGL2, SLC46A3, ADGRE3, SIGLEC9, HRC, SPACA3, CHRNB3, ACY3, VSX1, NAA11, EPHB3, BOLA2, S100A1, COPZ2, LCN12, NLRP10,
UNC45B, PRSS21, C9orf152, PAX9, RXFP1, SCGN, LAMA4, REP15, IMPG2, XKRX, BDKRB2, ACSL5, IFIT1B, C9orf43, HTRA4, CAPN9, RAG2, GIPC3, VSIR, AJM1, SPDYE9, MDFIC2, LOC124902436, ABCA9, LTB,
NPAP1, EQTN, SARAF, MYO7A, TLR2, FAM90A26, MS4A6E, WEE2, ZNF280A, MAG, HPR, C3orf80, MEOX2, S100G, MTMR11, PGA3, OR2D2, SYT15B, TEX29, SEC14L3, VWA7, TAT, WNT7B, GABRR1, APOC4,
TAF7L, LAIR1, CXCR2, CLRN2, AQP7, AQP8, BTNL9, BTNL3, SLC13A5, CNTF, GAGE10, P2RX6, MUC7, CHIT1, CCNA1, ADGRL4, NKX6-3, NYX, RGS8, CD27, PGR, HIGD2B, ATP10B, NT5C1B, DLX2,
VAV1, KLHDC8A, CDH17, ARL13A, AICDA, IL9R, EMP1, CCDC152, CGA, RNF222, CHRM4, SLITRK1, RORC, SCGB1A1, SUN3, ANKRD62, BCL2L15, NTSR1, TRIM29, SERPINC1, CEACAM20, C8orf58, TP53AIP1, KRT15, LANCL3,
CYBB, CEACAM16, NRGN, FZD6, TTLL5, QKI, MAP1LC3B2, XPNPEP1, APBA3, BAG3, ZNF76, C16orf54, HS3ST4, SSTR2, GLRB, SCN2A, ACSBG2, GDE1, HMOX1, AMOTL2, CUL5, SPICP3, ZFHX4, C8orf74, MANSC4,
ECEL1, MAP6, OXA1L, TAF5, KIF26A, STX1A, POLR3F, SCN8A, COG8, H2BC5, CMTR1, ZSCAN20, MCM8, CALM2, PPM1D, CCL28, HK1, SLC27A3, RAVER2, ZNF614

Decreased expression (109):
RAD9B, TGFB1I1, ZNF333, RNF32, CFAP53, HHIPL1, TMEM121B, CNTNAP4, DUSP12, USP50, DEF6, MYBPHL, SCIN, BFSP2, BMP1, POLR1A, ITIH2, SPON2, GPR162, CPNE5, DDX46, CIMAP2, CCNP, ATP5MGL, SLC49A3,
FAAP24, SPATS1, FKBP6, CCER2, HEY1, DNAAF1, LTF, PLEK2, GJD3, BDP1, GALNT9, CPTP, AGBL4, RNFT1, KLK14, PALMD, RPA4, DOC2B, SERPIND1, NRK, ADGRD1, AKR7A3, OAZ3, MRPS11, DMRT1,
TAP2, SLC12A2, PFDN5, TMEM220, CRLF3, PARVA, SON, BAZ1A, ENTR1, SGPL1, COQ9, HUWE1, HSP90B1, LYSMD3, CIRSR, HDDC2, KIAA0586, EXOC8, WLS, PAPPA2, KCNH6, BIK, KLHL4, XRN1, FASTKD4,
ZNF221, TTC21B, HNRNPK, NLRC4, SLC12A1, NDUFS4, PARVB, PIGV, PPP1CC, ZNF699, SPATA17, TRIM59, SERPING1, ZMPSTE24, RMP24, RPL37A, POFUT3, BNIPL, SLC25A39, ZNF627, MRTO4, BLZF1, DMKN, BRD3OS, ERV3-1-ZNF117,
PSMB9, PRSS27, ABI3, ATAD3A, SYNPO, RIBC1, TMOD1, TRIM13, MYOF
